Depudecin
Homo sapiens, Enrichr library LINCS L1000 Chem Pert Consensus Sigs

Set type: genes differentially expressed after treatment with a drug or compound
Resource: https://maayanlab.cloud/sigcom-lincs/#/Download

Up-regulated or higher (248):
ADAMTS5 ADGRG2 ADH1B AKAP12 AKR1B10 ALDH1A3 ALDH3A2 ALDOB ALOX12 ALOX5 ANKRD10 ANXA6 ARF3 ARF6 ARHGDIB ARPC5 ASPH AZGP1 BEX3 BMP2 BST2 BZW1 C1R CACNA2D2 CALCRL
CAMK2N1 CAPRIN1 CARHSP1 CAVIN2 CBR1 CCN1 CCN2 CCNC CD59 CDC123 CDH11 CES1 CFH CFI CGA CHI3L2 CHL1 CLIC3 CLIC5 CNIH1 CNPY3 CNR1 COL1A2 COLEC12 CP
CPS1 CPT1A CRABP2 CRK CRYBG1 CSRP1 CTNND1 CTR9 CX3CR1 CYB5A CYFIP1 DKK1 DKK3 DPYD DPYSL3 DSE DSTN DUSP14 EFNB3 EIF4A1 EIF5A ELAVL1 ELK3 EMP1 EMP2
ENAH ENO1 F12 FBLN5 FBP1 FERMT2 FHL1 FOLR1 FRMD4B FSTL1 FXYD5 GABRP GAL GATM GBP1 GBP2 GCH1 GCHFR GLIPR1 GLO1 GLRX GLTP GMFB GPC3 GPX3
GRIA2 GSTA1 GSTA4 GUCY1A1 HDAC1 HEY1 HNMT HNRNPA0 HOPX HSPB8 ICAM1 ID1 ID3 ID4 IER3 IFI16 IFI44 IFI44L IFITM3 IGFBP2 IGFBP5 IL13RA2 IL15 JAM3 JPT1
KCTD12 KLK10 KLK6 LASP1 LGALS3BP LGALS4 LIF LIMCH1 LTA4H LY86 LYPD1 MALL MAPKAPK3 MARCKS MCUB METRN MGP MINDY1 MMD MRPS16 MSR1 MXRA7 MYBL1 MYL12B NDNF
NEBL NEDD9 NES NHERF1 NR2F1 NRGN NSG1 PALLD PCGF2 PCK1 PCNA PCSK1 PDLIM2 PDLIM3 PGAM1 PIK3C2B PLAAT3 PLCB3 PLS1 PLS3 PLSCR3 PNMA2 PODXL POGLUT2 PPP1R14B
PRKACB PRKCA PRKD1 PRR7 PRSS23 PSCA PSIP1 RAB25 RAB40B RAP2A RCAN1 RGS19 RGS2 ROBO1 RPS6KA1 S100A10 SCEL SCGB1A1 SCNN1A SCRN1 SDC2 SDC4 SERPINA3 SERPINB2 SERPINB5
SERPINB9 SERPINE2 SET SH3TC1 SLC1A1 SLC2A5 SMAD6 SORL1 SOX4 SOX9 SPARC SRPX2 SRSF1 STN1 STON1 STX1A SULT1C2 TAGLN2 TALDO1 TBXAS1 TFPI TFPI2 THBS1 THBS2 TIMP4
TLR4 TM4SF1 TMEM100 TMEM14A TMEM45A TNC TNFRSF12A TNFRSF1A TNFSF13 TOX TPBG TPD52 TPM2 TRIM14 TRIM16 TSPAN8 UCHL3 USP6NL VCL WWTR1 ZMAT3 ZNF185 ZSCAN18

Down-regulated or lower (246):
AHSP, AKAP8, AKAP9, APOD, ARL4A, ASNS, ASPN, ASXL2, ATAD2B, ATF5, AVEN, AZU1, BIK, BPI, BRD1, CA2, CA4, CAMP, CCDC59, CCL19, CCL8, CCN3, CD163, CD177, CD44,
CD74, CDC25B, CEACAM8, CEP350, CERS2, CHGB, CHN1, CHST11, CHST2, CLDN8, CLGN, CNOT4, COBLL1, COG7, COL15A1, COL18A1, COL4A2, COL4A5, CRISP3, CSF2RB, CST3, CTSB, CTSG, CTSL, CXCL13,
CXCL14, CXCL8, CXCL9, CYP51A1, CYTIP, DDIT3, DEFA4, DENND1B, DLK1, DMTN, DMXL2, DNAJB9, DNAJC2, DPT, DTX4, EBP, EFHC2, EIF2AK3, ELANE, EMP3, ENTPD4, EP300, FAM193A, FASN, FASTKD5,
FBLN1, FCER1G, FGF9, FHOD3, FOS, FOSL2, FTH1, FUCA1, GAD1, GALC, GMPR, GPNMB, GYG1, GZMB, HBB, HBD, HDGFL3, HECTD4, HERC2, HIVEP1, HLA-DQA1, HMGB3, HMOX1, HOXB7, IL1R2,
ING3, IRF4, JAG1, JCHAIN, KAT6B, KCNJ16, KDM5D, KDM7A, KIT, KRR1, KRT14, KRT5, LARP1, LRPPRC, LRRC41, LTF, LYZ, MAGEA3, MAGEA6, MAOA, MAP4K4, MBOAT7, MFAP5, MGST3, MICAL2,
MMP12, MMP8, MMP9, MPO, MRPS2, MS4A12, MS4A3, MT1E, MT1F, MT1G, MT1M, MT1X, MTA1, MTCL1, MUC4, MUC5B, MXI1, MYB, MYCN, NEFM, NFAT5, NME5, NOTCH1, NSDHL, NVL,
NXN, OFD1, OLFM4, PAXBP1, PCCB, PCNT, PDGFRL, PDZD8, PHACTR2, PHIP, PIK3CB, PIK3R1, PILRB, PIM2, PIP5K1B, PKP4, PLCB4, PLXNA1, PON2, PPM1H, PPOX, PPP1R15A, PPP1R2, PPP1R9A, PRAME,
PRKRIP1, PROM1, PTH2R, PTPRK, PVALB, QPCT, RCN1, RELB, RGS1, RNF19B, RPIA, RPS4Y1, RTN2, S100A12, S100A7, S100A8, S100A9, S100P, SCGB2A1, SCUBE2, SCYL3, SEC62, SFRP1, SHMT2, SLC17A6,
SLC1A4, SLC25A36, SLC2A1, SLC30A1, SLC35D1, SLC39A14, SLC6A8, SLC7A1, SMG7, SOCS1, SPRY1, SREK1, SRGN, STAG2, STATH, STEAP3, SV2B, TACC1, TATDN2, TENT5C, TERF2IP, TES, TGFBR3, TIMM22, TLK1,
TLK2, TNFSF10, TPSAB1, TPSB2, TRIT1, TRRAP, TTC3, TXNL4B, UFD1, UROD, VEGFA, VTCN1, XK, ZBED1, ZDHHC11, ZNF12, ZNF331, ZNF394, ZNF593, ZNF652, ZZEF1
